CPC013 MCF7 24H-BRD-K62970326-10.0
Homo sapiens, Enrichr library LINCS L1000 Chem Pert

Set type: genes differentially expressed after treatment with a drug or compound
Resource: https://clue.io/

Up-regulated or higher (38):
AAGAB, AKIRIN2-AS1, ALG12, ARHGEF10, ATRAID, BCLAF1, C1orf56, CA3, CBLL1, CCND2, CDHR1, CHD8, CHRNA4, CMAS, CREB3L1, CST6, CYP2W1, DNAH6, EDEM2, ERLIN1, EXT1, IL16, LOX, MBNL1, MTMR7,
NR3C1, NR3C2, OLFML2B, OTOF, PIGB, PNP, PROS1, PTK2B, SOX4, ZNF93, ZNHIT1, ZPBP, ZRSR2

Down-regulated or lower (58):
ABCG1, ACTB, ALDOC, ANKRD36BP2, APC2, AQP1, ARHGEF3, ATP2A3, BCL6, CA5BP1, CALCRL, CAPN3, CASKIN2, CBS, CCDC15, CCL13, CD3G, CD7, CDKN1A, CDKN2A, CDT1, CES3, CHMP6, CISD1, CLEC5A,
CNOT4, CRB1, DECR1, DHX9, DUSP3, DUSP7, ERBB2, FOLH1, FZD1, GUCY1A2, H3C8, HLF, LAGE3, LBR, LRRC41, LSR, MTCL1, MYL9, NFIL3, PAFAH1B3, PGGHG, POLD4, RAI14, SYPL1, TM9SF3,
TMCO1, TMEM109, TOPBP1, TP53BP2, ZBTB3, ZNF132, ZNF586, ZNF862
